# LMCD1

Organism: Homo sapiens
Source: Harmonizome dataset CM4AI KOLF21J CRISPRi Gene Perturbation Atlas
Set type: gene perturbation
Association: gene-gene perturbation associations by differential expression of gene A following perturbation of gene B
Measurement: gene expression by RNA-seq

LIM and cysteine-rich domains 1. This gene encodes a member of the LIM-domain family of zinc finger proteins. The encoded protein contains an N-terminal cysteine-rich domain and two C-terminal LIM domains. The presence of LIM domains suggests involvement in protein-protein interactions. The protein may act as a co-regulator of transcription along with other transcription factors. Alternate splicing results in multiple transcript variants of this gene. [provided by RefSeq, May 2013] (NCBI Entrez Gene Database, 29995)

Increased expression (293):
OR2A25, TMEM176B, CRB1, GLUD2, CELA3B, EPPIN, DGAT2L6, PKP3, HES7, HES4, OSGIN1, MYBPC3, LRRC56, FFAR4, UCP3, NANOS2, EGFL6, FPR3, TAS2R5, NRN1, SRL, SBK2, ENPP3, AGTR1, INHBC,
CD93, SLC6A3, SLC5A9, USP26, CHRNG, GPR52, DSG3, FETUB, KHDC3L, CPB2, FABP12, MEIKIN, ANKK1, TMEM82, SOWAHB, GMNC, HEPHL1, SLC44A4, B3GNT9, BHMT2, ATOH1, PRDM16, RGPD4, LCN15, OLIG1,
OLIG2, HNRNPA1L2, CIITA, SHCBP1L, TRIM72, TRIM73, ASMT, PTGFR, THRSP, TRPV6, GUCY2D, MGARP, TMEM217, TSHZ1, LOC124901449, ROPN1L, PNLIPRP1, MYH8, FMO2, APOBEC3A, KLB, SMPX, MIOX, TMEM190, MAGIX,
GATA5, CNTN5, LRRN4CL, HNF1A, SAPCD1, OTOF, SPMIP7, FAM240A, CFAP97D2, H2BW1, CFAP141, ETFBKMT, AJM1, DIPK2B, ATOSB, CCN5, NIBAN3, H1-6, NECTIN4, GIPC3, PNPLA1, ZAR1L, AWAT1, TFEC, ADGRG1,
TLR6, NHLRC4, TACSTD2, SCN10A, CD48, DAO, DSG1, CFAP99, IL15RA, MLLT6, COX7A1, BHLHA9, GDF10, SAMD15, BLNK, PGA3, MTMR11, SBSN, CCR8, GJD3, MYOT, C1QTNF9, CFAP45, SLAMF7, MIP,
SCIMP, RSPH14, RLBP1, CETP, DNAJC22, ACSM4, LRRC15, FSHR, EGR2, CALML5, PRSS55, GRIN3A, KRT17, ZNF385C, TMIGD2, FGR, ASAH2, APOL2, APOL6, VCAM1, DEFB134, ACTR3C, IFI16, ALOX5AP, SLC4A1,
VAX2, ITGBL1, TEX19, CST1, TMEM139, EFCAB3, BTNL9, CXCR4, FAM209A, CPA3, SPATA3, C2orf66, SHISA8, OAZ3, OPRK1, COMP, NEUROG1, SLA2, DNAJB13, CH25H, VWA7, CLIC5, OR2F1, COX7B2, KCNF1,
SLC17A8, PRAP1, RDH16, ASCL2, GGN, GPR146, ITGAM, TMEM215, ERVV-1, AHSG, HEPACAM, SERPINB2, KRTAP4-9, HMX3, PTCH2, NPM2, SPAG6, SYT5, SP140L, ADCY4, NWD1, PCDHAC1, FRMPD2, KLHL10, SIGLEC15,
CACNA2D4, SCNN1D, ZBED6, SLC8A3, NT5DC4, TRPM5, ZGLP1, SNTN, BIN2, SYTL4, SLCO1C1, TMEM156, SLC6A20, ARGFX, LOC730098, PEX11G, GUCD1, ZNF286A, NCAPD3, PGGT1B, PPOX, TOMM40L, ANXA9, TNFRSF18, NDUFB4,
PMP22, GIPR, ZNF222, IL32, ZIC1, CPZ, C10orf95, ZDHHC13, TBX6, CD1D, NR1I2, PRKCSH, SH3GL1, MTFR1, APPL1, SEC14L5, NT5C, ZNF79, BRDT, CCDC177, AAGAB, CCDC62, ZNF226, OXSM, TSPOAP1,
EPS15L1, TMEM38A, TXNDC12, KIAA1191, SDHD, DYNLT1, RBBP6, KLF4, PHTF2, ERICH2, RDH14, SPHK2, CIAO1, MAN1B1, RNF5, BEND3, CLN3, RMDN3, GFM1, CASP8, NRIP3, FAM110A, KCTD11, CUX2, ZNF333,
ELOC, SLC66A2, SMAD5, TMEM120A, PPM1B, IKZF5, SNORC, RUFY1, HSPA5, PACRGL, USP2, PKLR, CDKAL1, H4C8, TCP1, SLIRP, LINC02983, ESYT2

Decreased expression (129):
- TMEM225B (transmembrane protein 225B)
- TRPV3 (transient receptor potential cation channel subfamily V member 3)
- ADAMTSL2 (ADAMTS like 2)
- NPIPA8 (nuclear pore complex interacting protein family member A8)
- MYL7 (myosin light chain 7)
- CFAP57 (cilia and flagella associated protein 57)
- MADCAM1 (mucosal vascular addressin cell adhesion molecule 1)
- STK32A (serine/threonine kinase 32A)
- GLB1L (galactosidase beta 1 like)
- DNAH1 (dynein axonemal heavy chain 1)
- ALLC (allantoicase)
- C18orf54 (chromosome 18 open reading frame 54)
- ZNF534 (zinc finger protein 534)
- KPNA7 (karyopherin subunit alpha 7)
- GABRQ (gamma-aminobutyric acid type A receptor subunit theta)
- AURKC (aurora kinase C)
- PLEKHB1 (pleckstrin homology domain containing B1)
- TNFSF13 (TNF superfamily member 13)
- DOCK3 (dedicator of cytokinesis 3)
- INSYN2B (inhibitory synaptic factor family member 2B)
- CCDC163 (CCDC163 homolog)
- TAS1R1 (taste 1 receptor member 1)
- HID1 (HID1 domain containing)
- MYH13 (myosin heavy chain 13)
- ACOT1 (acyl-CoA thioesterase 1)
- CPED1 (cadherin like and PC-esterase domain containing 1)
- ERAS (ES cell expressed Ras)
- KBTBD12 (kelch repeat and BTB domain containing 12)
- SIX1 (SIX homeobox 1)
- FGF23 (fibroblast growth factor 23)
- RAMACL (RNA guanine-7 methyltransferase activating subunit like)
- PGAM2 (phosphoglycerate mutase 2)
- ZBTB47 (zinc finger and BTB domain containing 47)
- C6orf58 (chromosome 6 open reading frame 58)
- CCDC152 (coiled-coil domain containing 152)
- CERS3 (ceramide synthase 3)
- PRPH2 (peripherin 2)
- TSLP (thymic stromal lymphopoietin)
- BTNL8 (butyrophilin like 8)
- SCARF1 (scavenger receptor class F member 1)
- INHA (inhibin subunit alpha)
- CEL (carboxyl ester lipase)
- C2CD4D (C2 calcium dependent domain containing 4D)
- ZAN (zonadhesin)
- PLEKHN1 (pleckstrin homology domain containing N1)
- DCDC2B (doublecortin domain containing 2B)
- RAPGEF3 (Rap guanine nucleotide exchange factor 3)
- FBXO43 (F-box protein 43)
- RUBCN (rubicon autophagy regulator)
- DCC (DCC netrin 1 receptor)
- RHBDL2 (rhomboid like 2)
- OSCAR (osteoclast associated Ig-like receptor)
- TNPO1 (transportin 1)
- SMIM18 (small integral membrane protein 18)
- KCNJ13 (potassium inwardly rectifying channel subfamily J member 13)
- ACSS1 (acyl-CoA synthetase short chain family member 1)
- HSPH1 (heat shock protein family H (Hsp110) member 1)
- ZNF181 (zinc finger protein 181)
- KRT7 (keratin 7)
- NBAS (NBAS subunit of NRZ tethering complex)
- GRWD1 (glutamate rich WD repeat containing 1)
- TAPT1 (transmembrane anterior posterior transformation 1)
- KIF21A (kinesin family member 21A)
- TGFBRAP1 (transforming growth factor beta receptor associated protein 1)
- LAMTOR3 (late endosomal/lysosomal adaptor, MAPK and MTOR activator 3)
- NELL2 (neural EGFL like 2)
- TSR1 (TSR1 ribosome maturation factor)
- ZNF761 (zinc finger protein 761)
- GRIK2 (glutamate ionotropic receptor kainate type subunit 2)
- URI1 (URI1 prefoldin like chaperone)
- TRIP10 (thyroid hormone receptor interactor 10)
- CDHR2 (cadherin related family member 2)
- UBA1 (ubiquitin like modifier activating enzyme 1)
- MGMT (O-6-methylguanine-DNA methyltransferase)
- ST6GALNAC5 (ST6 N-acetylgalactosaminide alpha-2,6-sialyltransferase 5)
- LANCL2 (LanC like glutathione S-transferase 2)
- A4GALT (alpha 1,4-galactosyltransferase (P1PK blood group))
- STARD4 (StAR related lipid transfer domain containing 4)
- LDHD (lactate dehydrogenase D)
- IFI6 (interferon alpha inducible protein 6)
- RPN2 (ribophorin II)
- SEMA6C (semaphorin 6C)
- SUSD5 (sushi domain containing 5)
- EFNA1 (ephrin A1)
- ATP8B4 (ATPase phospholipid transporting 8B4 (putative))
- NAP1L1 (nucleosome assembly protein 1 like 1)
- FTH1 (ferritin heavy chain 1)
- PRC1 (protein regulator of cytokinesis 1)
- SMIM10L2A (small integral membrane protein 10 like 2A)
- YEATS2 (YEATS domain containing 2)
- MAP1B (microtubule associated protein 1B)
- TEX15 (testis expressed 15, meiosis and synapsis associated)
- APEX1 (apurinic/apyrimidinic endodeoxyribonuclease 1)
- SLC4A8 (solute carrier family 4 member 8)
- SLC44A2 (solute carrier family 44 member 2 (CTL2 blood group))
- NEDD4L (NEDD4 like E3 ubiquitin protein ligase)
- MON2 (MON2 regulator of endosome-to-Golgi trafficking)
- POC5 (POC5 centriolar protein)
- RHOXF1 (Rhox homeobox family member 1)
- DYRK4 (dual specificity tyrosine phosphorylation regulated kinase 4)
- SRRT (serrate, RNA effector molecule)
- ICAM3 (intercellular adhesion molecule 3)
- PEPD (peptidase D)
- LOXL2 (lysyl oxidase like 2)
- CNTNAP3B (contactin associated protein family member 3B)
- CREB3 (cAMP responsive element binding protein 3)
- TERF2IP (TERF2 interacting protein)
- APBA1 (amyloid beta precursor protein binding family A member 1)
- ZNF732 (zinc finger protein 732)
- NAV1 (neuron navigator 1)
- ZNF578 (zinc finger protein 578)
- GOLT1A (golgi transport 1A)
- FBLN2 (fibulin 2)
- FBXO31 (F-box protein 31)
- ASXL3 (ASXL transcriptional regulator 3)
- CNPY4 (canopy FGF signaling regulator 4)
- EXT1 (exostosin glycosyltransferase 1)
- WDR74 (WD repeat domain 74)
- UCMA (upper zone of growth plate and cartilage matrix associated)
- DPH7 (diphthamide biosynthesis 7)
- SRP72 (signal recognition particle 72)
- PLSCR1 (phospholipid scramblase 1)
- UTP20 (UTP20 small subunit processome component)
- DCLK1 (doublecortin like kinase 1)
- ARRB1 (arrestin beta 1)
- METTL2A (methyltransferase 2A, tRNA N3-cytidine)
- AREL1 (apoptosis resistant E3 ubiquitin protein ligase 1)
- COX14 (cytochrome c oxidase assembly factor COX14)
- AP1AR (adaptor related protein complex 1 associated regulatory protein)
